Organism: Homo sapiens
Source: Harmonizome dataset Tahoe Therapeutics Tahoe 100M Perturbation Atlas
Set type: drug perturbation
Association: gene-drug perturbation associations by differential expression of gene following drug perturbation
Measurement: gene expression by RNA-seq

Increased expression (100):
PDE4D, PRKG1, TSHZ2, HMGA2, IMMP2L, FNDC3B, GSE1, THSD4, CSNK1A1, PDE10A, H1-4, SLC38A2, TEAD1, LOC112694756, HSP90AB1, MEST, FBXL7, CENPF, IGF2R, DOCK1, LPP, RAD51B, ACTG1, FGFR2, MACF1,
FNIP1, EEF2, CTBP2, TRPM7, SFPQ, FGFR1, ASPM, ARID1B, TPI1, ZMIZ1, AGAP1, HSP90AA1, NSD3, FLNA, ATP11A, RPL3, DSCAM, GBE1, BCAS3, EXOC6B, PRELID2, USP9X, CADM2, DOCK3, RABGEF1,
ILF3, USP34, BRD2, KANK1, EIF4H, ZNF608, CCNG2, TOP1, FER, TRIP12, HNRNPA1, ZNF516, UST, EGFR, GTF2I, EIF3B, NSD2, WWC2, PDK4, CDC42BPA, SOX6, GMDS, EZR, HDLBP, RPS18,
MYOF, SYNE2, BCOR, ZMYND8, EIF4G3, TRIO, ATRX, SSBP3, MSRB3, AFF4, PANK3, CUBN, NCOR2, CENPE, RPS4X, RPS11, ERBIN, LARGE1, TNRC18, TOP2A, PCDH7, KIAA0232, PICALM, SH3PXD2A, FUS

Decreased expression (100):
- PTMA (prothymosin alpha)
- MGP (matrix Gla protein)
- MT2A (metallothionein 2A)
- HSP90B1 (heat shock protein 90 beta family member 1)
- RPL35A (ribosomal protein L35a)
- COL1A2 (collagen type I alpha 2 chain)
- PDIA3 (protein disulfide isomerase family A member 3)
- TMSB10 (thymosin beta 10)
- ZNF292 (zinc finger protein 292)
- RBM39 (RNA binding motif protein 39)
- RPLP1 (ribosomal protein lateral stalk subunit P1)
- MATR3 (matrin 3)
- KPNB1 (karyopherin subunit beta 1)
- YBX1 (Y-box binding protein 1)
- HSPA5 (heat shock protein family A (Hsp70) member 5)
- RPL34 (ribosomal protein L34)
- RPLP2 (ribosomal protein lateral stalk subunit P2)
- CLINT1 (clathrin interactor 1)
- SRPK2 (SRSF protein kinase 2)
- RPS8 (ribosomal protein S8)
- PTP4A2 (protein tyrosine phosphatase 4A2)
- NAMPT (nicotinamide phosphoribosyltransferase)
- RPS19 (ribosomal protein S19)
- NDRG1 (N-myc downstream regulated 1)
- SF3B2 (splicing factor 3b subunit 2)
- RPS6 (ribosomal protein S6)
- MEOX2 (mesenchyme homeobox 2)
- RNF145 (ring finger protein 145)
- TPM4 (tropomyosin 4)
- HMGB1 (high mobility group box 1)
- SOX4 (SRY-box transcription factor 4)
- KMT2E (lysine methyltransferase 2E (inactive))
- CANX (calnexin)
- RPL37A (ribosomal protein L37a)
- MKLN1 (muskelin 1)
- FIP1L1 (factor interacting with PAPOLA and CPSF1)
- WDR43 (WD repeat domain 43)
- KHDRBS1 (KH RNA binding domain containing, signal transduction associated 1)
- RBPJ (recombination signal binding protein for immunoglobulin kappa J region)
- MAP1B (microtubule associated protein 1B)
- SLC25A36 (solute carrier family 25 member 36)
- RPS29 (ribosomal protein S29)
- ZFR (zinc finger RNA binding protein)
- RPL31 (ribosomal protein L31)
- SYNCRIP (synaptotagmin binding cytoplasmic RNA interacting protein)
- RPL17-C18orf32 (RPL17-C18orf32 readthrough)
- NOP58 (NOP58 ribonucleoprotein)
- TPK1 (thiamin pyrophosphokinase 1)
- FTH1 (ferritin heavy chain 1)
- SREK1IP1 (SREK1 interacting protein 1)
- USP24 (ubiquitin specific peptidase 24)
- MORF4L1 (mortality factor 4 like 1)
- WDR45B (WD repeat domain 45B)
- HMGA1 (high mobility group AT-hook 1)
- PIAS1 (protein inhibitor of activated STAT 1)
- CBX1 (chromobox 1)
- USP33 (ubiquitin specific peptidase 33)
- NUDT3 (nudix hydrolase 3)
- SMURF1 (SMAD specific E3 ubiquitin protein ligase 1)
- POMP (proteasome maturation protein)
- HLA-B (major histocompatibility complex, class I, B)
- FAM168A (family with sequence similarity 168 member A)
- MARCHF6 (membrane associated ring-CH-type finger 6)
- RPS14 (ribosomal protein S14)
- HACE1 (HECT domain and ankyrin repeat containing E3 ubiquitin protein ligase 1)
- RPL27 (ribosomal protein L27)
- RAD21 (RAD21 cohesin complex component)
- ANXA5 (annexin A5)
- AP3B1 (adaptor related protein complex 3 subunit beta 1)
- LTN1 (listerin E3 ubiquitin protein ligase 1)
- KDM7A (lysine demethylase 7A)
- CCNL1 (cyclin L1)
- DNAJC1 (DnaJ heat shock protein family (Hsp40) member C1)
- RPL12 (ribosomal protein L12)
- PIAS2 (protein inhibitor of activated STAT 2)
- USP3 (ubiquitin specific peptidase 3)
- KIF2A (kinesin family member 2A)
- PRKRIP1 (PRKR interacting protein 1)
- KCMF1 (potassium channel modulatory factor 1)
- HNRNPDL (heterogeneous nuclear ribonucleoprotein D like)
- CBX3 (chromobox 3)
- CD55 (CD55 molecule (Cromer blood group))
- ACTR3 (actin related protein 3)
- NBAS (NBAS subunit of NRZ tethering complex)
- PUM2 (pumilio RNA binding family member 2)
- DHX15 (DEAH-box helicase 15)
- TBC1D12 (TBC1 domain family member 12)
- TPD52 (tumor protein D52)
- FTL (ferritin light chain)
- SPTY2D1 (SPT2 chromatin protein domain containing 1)
- NUP58 (nucleoporin 58)
- PPM1D (protein phosphatase, Mg2+/Mn2+ dependent 1D)
- SERPINE1 (serpin family E member 1)
- AKAP9 (A-kinase anchoring protein 9)
- SHISA3 (shisa family member 3)
- RPS2 (ribosomal protein S2)
- RTN4 (reticulon 4)
- INSIG2 (insulin induced gene 2)
- CD63 (CD63 molecule)
- NDC1 (NDC1 transmembrane nucleoporin)

Set: Lidocaine (hydrochloride)_AN3 CA
Lidocaine (hydrochloride) perturbation in AN3 CA cell line (Tahoe Therapeutics)
